# AXL knockdown 96h PC3

Organism: Homo sapiens
Source: Enrichr library L1000 Kinase and GPCR Perturbations
Set type: genes differentially expressed after knockdown, knockout, mutation or overexpression of the named gene
Resource: https://clue.io/

Up-regulated or higher (300):
ZC3H15 TAS2R10 MUSK ABHD8 SPAG8 MINDY1 NFATC4 SEC14L3 SLC15A2 LOC79999 IMPG1 SLC38A7 CSNK1A1 CRYBA4 HEXA-AS1 LOC100287483 GRIA1 LOC100505870 DDR1-DT BMP8A DTNB ARID3A ADAM11 SCRT1 LRRC3
ZNF695 ATXN3L ANKRD53 LDLRAD4 RAB9BP1 CCDC87 TCP1 STIM1 RGR KDM6B SPTBN5 N4BP1 DMP1 SH3PXD2A ZNF529 MECP2 MAMLD1 ZBED4 PHGDH HIC2 MAU2 TNNT2 KLHL9 ZNF205-AS1 DLX4
SETD2 TERT ELMO3 ONECUT2 KLF17P1 BRF1 CDON SLC6A9 MAPK7 NPPB LOC157562 CDYL BAZ1B ARVCF DRC4 ARHGEF3 APBA3 TET3 RNF2 STK3 SEMA3D RPL13P5 ANKRD40 QRICH1 PGAP6
NOX3 ZNF304 LY6G6E CHRNB1 TCP10L3 EIF4H SIRT4 NEUROG2 ABL1 TLX2 CCDC40 TFCP2L1 FOXN3 RIOK3 TMPRSS6 RNF25 ADRB1 CEP250 RARA MC1R MCHR1 NOTCH1 RALGDS DRD3 SRF
PLD2 NYX G3BP1 NPFF PLPPR1 BRD4 CA7 MKRN3 SPMAP2 CDC14A PABPC3 LRRTM4 SLC24A2 CAT TCF12 PRSS23 RASGRP2 SIPA1L1 PLA2G2F IL12A OR3A1 AFF3 SPEF1 ZNF135 PTPRU
RPA4 TMEM87A PTH DDIT4 KLHL35 CFAP46 SEZ6L FBXW11 ULK2 TDRD1 KLHL29 PPP2CB SLC8B1 SIX3 BAIAP2 ZNF771 GHRH ZNF549 ZZEF1 GPR173 SAMD4B TEX13B ST8SIA3 WDR45B PCDHGA11
GPR75 RGS9 FETUB HCN4 CHPF OSBPL7 HS6ST1 NMUR1 OPN1SW GJA9 CACNA1E UBE3A KCNQ2 PHC2 NEURL1 PRDM16 ENTPD3 TRADD MARK2 HNF4A C22orf46P GNRH2 SETDB1 ZNF562 LOC440792
ID2B HTR4 NIPA2 NDST1 KANSL3 NCR2 FRMD1 KLF12 GFRA3 ST8SIA2 RFX1 PRR5 TEF HR44 DOCK3 TECTA GPR6 TMEM8B NEUROD4 ADARB2 MAD2L1BP DUX4L8 POM121L2 KRT19P2 C22orf31
DNAJC4 ZNF550 ABRAXAS2 BRD3OS BAMBI RABGGTB MLLT10 ANGPT4 OTOF SIK3 OR1G1 MAP2K7 TP53 DNAAF11 ZNF778 MYL7 DCLK2 CRB1 CLEC16A LINC00588 PURG DLGAP4 NEUROG3 RAD52 KAZN
LOC100507164 LARP4B SPP1 CIITA SP3P STK24 GFOD1 CHRNA6 PDE1C WAPL ARNT NECTIN1 TEX28 TCP10L GCK PRO2964 CROCCP3 IGH SMNDC1 BTNL2 CDKN1A KIF25-AS1 ZNF224 GRID2 ZNF143
PDE6A DLGAP2 LINC01963 H2AP SMAD9 ASCC1 PDE6B RSPH6A ZFP2 TADA3 ID2 ZNF79 MAX ACOXL AAMP ADGRB2 AFDN SCN2B TNP2 GLO1 CLPX IL36A GUCY2F SLC16A8 TGS1
DGCR6L MELK SNAI1 NFKB2 BMAL1 MT2A MSX2 OSBPL2 FBXW10B NUMA1 SIAH1 ZPR1P1 NBEAL2 LOC257152 BCAN NOVA2 PDGFA NOP14-AS1 EFNA2 FMNL1 CBX2 LIMD1 LOC92249 GMEB2 ALX4

Down-regulated or lower (300):
AAAS, ABCA4, ABCD4, ACAP2, ADAM20, ADAMTS20, ADARB1, AKIRIN2-AS1, ALG13, ALK, AMELY, ANKMY1, ANKRD26, ANKRD46, APOO, APPBP2, APTX, AQP2, ARFGAP2, ARFIP2, ARMCX2, ASB9, ASF1B, ATF7, ATP6V1D,
ATXN7L1, B4GALT7, BBS4, BCL7B, BEAN1, BIRC5, BLVRA, BNIP1, BTN2A3P, C2CD5, CAMKMT, CAPN5, CARTPT, CCDC33, CCDC57, CCDC70, CCDC82, CCDC86, CCNB1, CCNB2, CD207, CD36, CDK4, CDKL2, CENPM,
CENPN, CFAP70, CIRBP, CLDN6, CLTB, COA1, COLEC10, COPS7B, COQ4, COQ6, CRYBB2P1, CT62, CTNNAL1, CTSL, CUTC, CYLC1, DDI2, DEGS1, DELE1, DERA, DHODH, DHRS7, DNASE1, DUS4L, EBNA1BP2,
EEF1B2, EEF1G, EIF2B3, EML3, EPHA5, ERAP1, ERCC8, ETFB, EXOC6B, EXOG, EXOSC2, FAAP100, FBXO22, FCN2, FKBP15, GAGE1, GALK2, GCAT, GCFC2, GIGYF2, GLE1, GLP1R, GNPDA1, GPR107, GRIP2,
GRTP1, GSTCD, GTF2F1, H4C13, HEMK1, HEXA, HFE, HIF1AN, HOXB3, HOXD9, HPN, HSD17B10, HSPBP1, HTR1D, HUWE1, HYDIN, IFNA10, INTS3, KCNA2, KCNA3, KCNA4, KCNC2, KIF2C, KLHDC2, KRT32,
KRT38, KRTAP5-9, L2HGDH, LINC00474, LMX1B, LSM12, MAGEC2, MAN1A2, MAN2A2, MAN2C1, MBIP, MBOAT7, MCM10, MECR, MGAT4C, MINAR1, MRPS11, MRPS16, MSH6, MSR1, MTCH2, MTFR1, MTG1, MTMR6, MTOR,
MUC8, MYH2, MYO19, MYO3A, NAGLU, NEFM, NEIL3, NIPSNAP1, NKAPD1, NMBR, NOL6, NOS1, NRL, NRTN, NTN3, NUBPL, NUDCD3, NUDT18, NUDT7, OGFOD2, OR1F2P, OR3A2, OR5I1, OR7C1, OR7C2,
OR7E24, P2RX6, PCBD1, PCDHA2, PDX1, PGK2, PGP, PGRMC1, PHF7, PHF8, PHKB, PIGO, PIGQ, PIN1P1, PIP4K2B, PKDREJ, PLA2G2E, PLAA, PLCE1, PMS2P3, POLD1, POLR3B, POU6F1, PPIAL4A, PPP2R5A,
PRDM9, PRO2012, PRPF31, PRRC2A, PSG9, PSMA3, PSMC1, PSMC2, PTDSS2, PUF60, PUS7L, PVT1, RAD51AP1, RAD51D, RBM17, RCC1L, RIOK2, RNF40, RPIA, RPL21, RPL23, RPL23A, RPL27, RPL39, RPL41,
RPL7A, RPLP0, RPN1, RPS12, RPS18, RPS23, RPS24, RPS29, RPS3A, RPS4X, RPS6, RPS6KA6, RWDD2A, RXRB, SCAND2P, SCN5A, SDHB, SEMA6D, SIRPB1, SIRT5, SLC24A1, SLC28A2, SLC2A11, SLC30A5, SLC5A4,
SLC8A1, SMC1A, SMIM2, SMIM8, SNW1, SOX30, SPATA6L, SPG21, STMN1, STOML1, STOML2, SYPL1, TADA2A, TCTN1, TEX261, TIMELESS, TIMM22, TIMM9, TIPARP, TMEM242, TNFSF11, TNIP3, TOMM70, TRAV8-3, TRMT1,
TRMT61A, TRMU, TRPV5, TSFM, TSPAN4, TSR3, TTC33, TUBA8, TXNRD1, TXNRD2, UBE2D4, USH2A, VSX1, VWA8, WARS2, WDR41, WDR55, WDR59, WSCD1, XPA, XRCC1, YKT6, ZBTB14, ZNF507, ZWINT
